# INAFM1

Organism: Homo sapiens
Source: CM4AI KOLF21J CRISPRi Gene Perturbation Atlas, Harmonizome

Up-regulated genes (245):
JPH3, NPIPB4, TRIM66, PTGFR, PPP1R14D, CXCL1, AKR7A3, NECTIN4, NIBAN1, GGN, COL20A1, ETF1, SLC25A2, MS4A4A, C16orf78, PTPRQ, MOGAT3, CELA3B, HDX, SLC1A4, ATP13A2, EDAR, KCNH6, LAD1, CENPS,
OLAH, SLC6A5, KCNJ16, ALPG, RASIP1, SLC22A6, ADGB, POTED, MGAT5B, SLC25A31, ANKRD39, HUS1B, CDH22, OTUD6A, EIF3CL, COL15A1, COASY, CFAP206, PMCH, KLRG1, SLC24A5, FGF17, B4GALNT1, TOPAZ1, LY96,
OR2AG1, RS1, PGR, TCEA3, FPR1, PIPOX, TMEM163, PDYN, SBSN, ABRA, RD3, TSGA13, CHRNG, ENPP7, IL18, GIN1, MGP, TESPA1, KLHL31, PTPRE, AP3M2, KLHDC1, CLEC3A, NHLRC1, NXF3,
ZAN, LGALS14, C20orf202, FOXI2, SMPD3, TTLL8, ACSS1, ADPRH, PGM5, ZNF404, PHOX2A, CEACAM20, PIK3R6, DCLRE1B, PPP1R3A, IFIT1B, SCG2, B4GALT1, ARID3C, IRX5, ARHGEF9, PRRC2B, TMCO6, TANGO2, HLA-DPA1,
SERINC4, SSBP3, DCST2, PSKH2, NKX6-1, S100A5, COX7B2, MAP7D2, SLAMF7, ZEB2, LOC107986837, CSTA, DIABLO, ITIH6, IKBKG, GRM2, LBHD1, SPAM1, RGSL1, NLRP1, SLC2A5, HSF4, HRG, EIF4E1B, MTHFD1,
ADD3, VWC2, CPB1, RSPH14, TAS2R1, GPX6, IL33, GRAPL, TMEM176A, HCST, ZNF75A, SLC17A9, KLHL33, FAM240B, ALG1L2, LCN12, DGKA, SPATA25, TAS1R2, ESR1, LYL1, SMPD4, VWA3A, MAB21L3, TGIF1,
FAM186A, EVC2, FAM110D, ACOT12, PCDHA9, CATIP, ELFN2, DIO3, ASB12, CYP2F1, LRRC24, DAND5, GPALPP1, ADAM29, SYP, LRRC61, JSRP1, RAP2C, RSPO1, CLEC18B, SLC9C2, C17orf107, RPS6KA4, ADAM28, AHNAK2,
TRPC5OS, MSX2, BHMT, OSR2, TNFSF15, SLC38A8, CIB3, C10orf105, PTGER3, CNGB1, GOLGA8B, EMP1, FOXN4, JAML, PCDHGB1, TM4SF19, PRSS54, USP43, RAMACL, BCO1, BMX, OR2B6, MUC20, SLC2A7, UBQLNL,
PDZRN4, FPR3, GMCL2, CIMAP1B, NF1, APOC2, LRG1, ANKS4B, ECHDC2, TNFRSF9, SLC5A1, SPINK13, YPEL1, BAAT, BCAP31, TMPRSS6, MOGAT2, GSC, SHB, RIBC1, EPCIP, ALPK2, SLC25A41, MPPED2, YIPF3,
CSDC2, SCPPPQ1, ADAP1, RNF141, GAD2, MRC1, GJA4, GPR75, TEX19, TXNDC2, CREM, TAS2R13, C9orf152, SPRN, FSTL3, CTSE, DRC2, TOLLIP, KCND3, DNAJB7
